BRD-K73475697
Homo sapiens, Harmonizome dataset LINCS L1000 CMAP Chemical Perturbation Consensus Signatures

Set type: small molecule perturbation
Association: gene-small molecule associations by differential expression of gene following small molecule perturbation
Measurement: gene expression by L1000 assay

Increased expression (277):
XRCC6, LASP1, ADRM1, PFN1, TLR8, GNRHR, ZNF232, MRPL4, MARCKSL1, SNRPA, LAG3, MGAT4C, POLDIP3, EIF3D, FLII, AGPAT1, TAS2R7, TCF20, TMEM39B, ZYX, SNU13, CAPNS1, APOBEC1, SRF, POU1F1,
GGA1, NRSN2, OTUB1, DRAP1, TRPC5, HAUS5, MAP3K11, IL17A, TFE3, KLC2, MED15, CNOT9, MRGBP, C1orf35, PHB2, EIF3G, RAB26, DALRD3, AP2M1, GPX5, MAP2K2, SNRPF, MROH9, DESI1, TAB1,
CD96, ANKRD34C, PRDM9, PCBP2, LIN28A, TRIM48, TMEM151B, NR1I2, MLST8, SNRNP40, FXR2, MS4A2, NSUN5, HNRNPM, B3GAT3, RPS6KA6, POMGNT1, SLC2A4RG, MAST1, ZNF668, ABCC8, SRSF4, ARID1A, KCNV1, CD1D,
NOC2L, ADRA1D, ABCF1, RIC3, PADI4, HMGA1, ATP1B4, MAGEA8, CDC25A, RAB1B, ABLIM3, FBL, ATP8A2, KRTAP4-7, RING1, NPLOC4, TXLNA, ZNF780B, HDHD5, SNRNP70, TMEM184B, KRT18, MCRS1, CTDSP1, CXXC1,
ATP5F1D, ASIC1, LGALS2, DIDO1, GPR3, TEAD4, OGFR, ACTN4, PSMB3, SLC52A2, NCLN, SYT13, SARS2, SLC25A10, MRPS34, CHD1L, RIPOR2, ESD, RUSC2, GPATCH3, BAG6, BCS1L, PRKCSH, SRRM1, ZNF34,
RBM14, CTDNEP1, MNX1, SUPT5H, FRAT1, IL3, TMEM186, CORO1B, FXYD1, CD300C, RGS11, ZIC3, KCNB1, EIF4EBP1, DYSF, GTPBP1, HDGF, BRD3OS, USH2A, LMNB2, ARFGAP3, BRD1, NDRG3, FCN1, IGSF6,
DDX56, COL19A1, MYH9, CNN2, ADAM5, IMPDH1, PIAS4, POLR2E, ZNF157, ZMAT5, ARHGAP1, COX10, EIF4B, CADPS, PCBP1, AOAH, KCNJ6, HK1, IFNA10, CBLN1, VARS1, RPA4, TRAF2, SH2B1, MAST2,
DCAF1, TSC2, HEXA, BTBD2, GCN1, WDR74, TLL1, SIRAL2, LPA, TTLL12, FASTK, NUCLEOLIN, IFNA7, KDM8, CFAP68, EPHA2, MAPK14, NCAPH2, PPEF2, ESYT1, TTLL4, JUP, ZFY, ERAL1, VENTXP1,
POLRMT, SSBP3, BAIAP2L2, USH1C, C22orf46P, CPSF1, H3C1, BRS3, MIER2, GMEB2, UBE2S, GPN2, THADA, KIAA0319, LZTR1, PDLIM7, SGSH, CD63, LILRP2, TUFM, PYCR1, KCNN2, GRIK1, RANBP1, SART1,
TSBP1, WDR1, HSF1, THAP4, SCLY, PXN, ECSIT, GDI2, TOR4A, PPP1R17, HIGD2A, CAPN10, RUNX2, OTOR, RPL38, CYP26A1, NPBWR2, KCNH1, SPAG7, NPVF, DHX30, TLE5, BAK1, GSC2, SAP30BP,
CFP, PKM, DVL2, GABRB3, SMARCB1, SCAMP5, GGA3, RBM42, TRIM28, GSK3A, MCF2L2, PTH, ZNHIT2, MYLK, ZNF674, CRTAM, TGM2, WNT3, FOXH1, GHRHR, GCM2, GDF11, ZNF204P, CSTF2, PGAP3,
PRR14, SCGN

Decreased expression (170):
TMEM50A, TMEM165, RPS18, VAMP7, MMD, PGRMC1, ENOPH1, LYPLA1, RFK, SGCE, MOXD1, TMEM267, LAMTOR3, MAGT1, CRYZ, CCDC6, UGCG, DPY19L4, PPIA, SEC24A, SLC35D2, TMEM106B, TMEM100, SYNDIG1, AVIL,
CDS1, IL1R1, SH3YL1, COQ10B, RPS10, RBBP8, SLC6A4, GDPD3, DHX40, CPNE3, TWIST1, ADAM12, SLC31A1, PEG10, ACSF2, OSMR, RPL37A, WDFY3, CROT, SAR1B, FZD6, NEDD4L, RB1, ANKRA2, WWTR1,
G3BP1, EMX2, SEPTIN10, HSPA4L, FZD1, MPC1, IL1RAP, FCGR2B, CRIPT, PLLP, TNFSF14, TRIM5, BMPR1A, HMMR, SOD2, STAM2, SLC16A10, TMSB10, CPM, PCMT1, ZNF451, TCIM, USP1, HP, ATP7A,
GOLPH3L, PPIC, SLC1A3, LACTB2, CEP135, PDZD2, NDUFA5, TSPAN31, RPL23A, PIK3C2A, NPAT, ATXN3, SCNN1B, HIGD1A, RMI1, DHRS2, CLINT1, EML4, SLC25A32, FBLN5, MEF2A, VPS13B, FRAS1, RCN2, ASF1A,
ETNK1, CP, FMR1, COLQ, TOP2A, PENK, MCUR1, MAGEH1, GUCY1B1, AREL1, ZNF14, POLR2K, SLC25A46, ZFYVE16, PDYN, KDELR2, EMC7, ALDH1A3, RAB9A, CDK17, NPY, ERG28, PMS1, BICD1, SLC2A5,
C14orf132, PSD3, MEIS2, SEMA6D, ERO1A, HSDL2, OLR1, CA8, SLC9A6, HSPA12A, SPTSSA, SPTLC1, ZNF443, GNG10, VSIG4, TBC1D8B, UBE2W, SNAP23, ACTR10, VBP1, GFPT2, TMED5, TSLIG2, LTN1, SACS,
DYNLT3, SERPINA5, CYCS, IDS, CMTM6, LAMA2, STK17A, ZNF267, HPRT1, VGLL1, TNFAIP3, RARRES1, TMED7, L2HGDH, QKI, CDH11, TMOD1, F13A1, PCNA, TPT1
